# CRCGN015_MCF10A_48H:N13

Organism: Homo sapiens
Source: Harmonizome dataset Carcinogenome Chemical Perturbation Carcinogenicity Signatures
Set type: small molecule perturbation
Association: gene-small molecule perturbation associations by differential expression of gene following small molecule perturbation
Measurement: gene expression by L1000 assay

cobalt sulfate heptahydrate 100.3 um perturbation at 48 h in MCF10A (Carcinogenome)

Increased expression (18):
- BNIP3 (BCL2 interacting protein 3)
- ALDOC (aldolase, fructose-bisphosphate C)
- BNIP3L (BCL2 interacting protein 3 like)
- MAP7 (microtubule associated protein 7)
- FBXL12 (F-box and leucine rich repeat protein 12)
- ERO1A (endoplasmic reticulum oxidoreductase 1 alpha)
- P4HA1 (prolyl 4-hydroxylase subunit alpha 1)
- MYO1D (myosin ID)
- LOC112694756 (uncharaterized LOC112694756)
- MVD (mevalonate diphosphate decarboxylase)
- GNAI1 (G protein subunit alpha i1)
- NDRG1 (N-myc downstream regulated 1)
- FUT3 (fucosyltransferase 3 (Lewis blood group))
- DNM2 (dynamin 2)
- FOCAD (focadhesin)
- ZNF318 (zinc finger protein 318)
- WDR7 (WD repeat domain 7)
- CAPN1 (calpain 1)

Decreased expression (11):
- TCEAL4 (transcription elongation factor A like 4)
- S100A8 (S100 calcium binding protein A8)
- MT2A (metallothionein 2A)
- NRIP1 (nuclear receptor interacting protein 1)
- KRT14 (keratin 14)
- NGRN (neugrin, neurite outgrowth associated)
- PARL (presenilin associated rhomboid like)
- PPARG (peroxisome proliferator activated receptor gamma)
- DHRS7B (dehydrogenase/reductase 7B)
- DLGAP3 (DLG associated protein 3)
- SMNDC1 (survival motor neuron domain containing 1)
